Organism: Rattus norvegicus
Source: Enrichr library DrugMatrix
Set type: genes differentially expressed in rat or human cells and tissues after a compound
Resource: https://ntp.niehs.nih.gov/drugmatrix/

Up-regulated or higher (305):
Canx, Cd14, Plin3, Atp5f1d, Aox1, Gda, Nipsnap1, Rnf139, Slc39a4, Stap2, Erp29, Uxt, Ldha, Tfrc, Mrpl53, UGT1A6, Mrps23, Srsf11, Tbca, Hoga1, Chrnb3, Pgrmc1, Psma6, Klf6, Tmed7,
Ak2, Pmvk, Ftcd, Lamtor2, Atp5f1c, Fkbp11, Slco1a1, Orm1, Rpl6, Pgam1, Fads2, Rpl39, Grpel1, Abcc2, Akr1c3, Dram2, Psma1, Mrpl32, Dhrs1, Gpx2, Rps6, Pebp1, Ufsp2, Copz2, Pigr,
Cltc, Nudt14, Ca5a, Sod2, Psme1, Nme1, Hspe1, Aadac, Rab11a, Thnsl2, Ssr2, Chka, Yipf1, D2hgdh, Gstt3, Kdelr1, Arf4, Psma4, Gstm1, Gsta3, Cmpk1, RGD1565157, Rps20, Cyp3a23-3a1, Eif2s1, Pold4,
Pbld1, Clpx, Vdr, Hmox1, Fads1, C18h18orf32, Hadhb, Rps10, Tmt1a, Ptgr1, Ifrd1, Sdf2l1, Myadm, Esd, Mdh2, Lyplal1, Nnt, Lurap1l, Gcgr, Immt, Eif3g, Epcam, S100a4, Adh1c, Rnf5,
Ndel1, Vps29, Rpl10, Mbl1, Osbpl9, Ethe1, Cox14, Jun, Cyp2c6, Upb1, Nqo1, Ywhah, Mrpl17, Slc25a20, Acadl, Pck1, Wbp2, Atp5mc2, Mpst, Chac1, Pklr, Cmbl, Cyp3a18, Asgr2, Acsl4,
Cbr4, Psmb9, Nfe2l2, Trap1, Abat, Mgmt, Plbd2, Tmed10, Selenbp1, Manf, Ldhal1, St3gal6, Timm13, Park7, Purb, Polg, Apoa1, Rbp1, Rps19, Creg1, Eif4a1, Ugdh, Rpl10a, Cpt1a, P4hb,
Ephx2, Akr1a1, C1qbp, Col18a1, Dynll2, Bsg, Pnrc1, Tmem205, Sec11c, Nr1h4, Gtf2h5, Cdc42, Cox18, Rnf181, Lrpprc, Kcna2, Nipsnap3a, Ccs, Akr7a3, Gmppa, Auh, Cxcl10, Isyna1, Mrpl16, Hacl1,
Abcc3, Ttc1, Rpl12, Decr1, Gstp1, Gchfr, Tcea3, Cpeb4, Ephx1, Rexo2, Reep6, Use1, Ppm1a, Snx3, Cyb5a, Zfp36l1, Kgd4, Slc22a18, Cidea, Sar1b, Cyp2a2, Mterf4, Gypc, Atp5po, Serpina3n,
Ubl3, Prdx1, Selenof, Serpina10, Hprt1, Ywhag, Naxd, Hpn, Mrps12, Ndufa5, Sec11a, Lrp11, Rnf128, Tmem14c, Ugt2b15, Atosa, Lias, Echdc2, Arf5, G0s2, Txn1, Gdi2, Hadh, Crem, Gsr,
Bkgd, Rps11, Prdx2, Pitrm1, Etf1, Adi1, Ddx27, Psmb7, Acadvl, Mat1a, Lhpp, Haao, Tsen34, Sec22b, Ldhd, Rack1, Slc22a1, Nit1, Cyb5b, Cxcl1, Tmem218, Ces1e, Mal2, Acads, Fkbp1a,
Tent2, Higd2a, Pfdn1, Emc3, Tmem126a, Manba, RGD1564906, Cdh1, Stbd1, Usp5, Acad8, Acaa2, Mcee, Ncln, Atp5pb, Ebpl, Glyatl2, Sec23b, Acaa1b, S100a16, Uox, Rps17, Gck, Cxcl9, Rpsa,
Pnpla2, Smad5, Ak3, Khk, Lrpap1, Hexa, Perp, Abcb6, Serp1, Uqcrc2, Srsf5, Proc, Stt3b, RGD1561181, Fabp2, Btg2, Ndufb11, Gsta2, Selenop, Akr1d1, Naxe, Atf3, Crb3, Taldo1, Hmgcs1,
Trappc6a, Scp2, Gadd45a, Cyp51

Down-regulated or lower (295):
Rb1, Lrp1, Tm4sf4, Gne, Serpina3m, Acy1, Cela1, Cideb, Cbs, Hal, Mrfap1, Oaf, Stmn1, Ndufb7, Clta, C1qb, Pitpnb, Dpys, Spp2, Slc25a30, Rfk, Nedd8, Enpp3, Lgals8, Ndufs6,
Rbis, Cept1, Hsd17b10, Glod5, Itm2c, Tsku, Gnmt, Nr1h3, Lipc, Chpt1, Rpl29, Cdc50a, Otc, Gnpnat1, Sdhb, Acsl5, Acadm, Hibadh, Pdia5, Hacd2, Reln, Fgb, Pmpca, Dus1l, Tst,
Eef1b2, Tsc22d1, Mogs, Aldh3a2, Arl6ip5, Rps7-ps20, Ran, F10, Hrg, Uqcrh, LOC120101643, Fasn, Apcs, Fmo5, Id2, Amfr, Akr1c14, Icam1, Plpp3, Selenoh, RGD1565889, Sypl1, Ces1c, Lyve1, Bckdhb,
Adhfe1, Asgr1, Sult1e1, Pex13, Vdac3, Fabp7, Prph, Inmt, Atp5f1a, Ccl6, SULT1C1, C1qc, Phb2, Atp5mf, Furin, Slco2b1, Baat, Tcp1, Carhsp1, Adtrp, Tent4b, Fabp1, Ang, Zc3h15-ps3, Map2k5,
Glul, Mst1, Crym, Yipf5, Hspa8, Itih4, F5, Smim14, Htra1, Stac3, Ugp2, Fmo1, Ccdc80, Ndufb8, Fcna, Pon2, Cfap20, Ndufa3, Insig2, Crot, Gckr, Ndufb10, Echdc1, Sult1a1, Enpp1,
Ca3, Vtn, Hspa5, Man1a1, Fbp1, Cp, Fyttd1, Ppp1r3c, Dgat2, Cycs, Cyp7a1, Cyp2e1, Os9, Apoa5, Nt5e, Dynlt3, Lypla2, Rpl35a, Mgst1, Serpind1, Gbe1, Serpina3c, Tacr1, Comt, Mpc1,
Apoa2, Cyp4f6, Rnf130, Osgin1, Aadat, C4bpa, Macroh2a1, Egfr, Glrx3, Amacr, Ctdsp1, Csrp1, Atp5mc1, Tubb4b, Ece1, Pecr, Nubp1, Nsdhl, Clec4f, Pgk1, Mtarc2, Serping1, Slc34a2, Cdo1, Apoe,
Wbp1l, Gclc, Txnip, Tyrobp, Slc25a3, Il33, Kank1, Acss2, Ankrd13c, Nit2, Msmo1, Tmed9, Ip6k1, Selenow, C4bpb, Ahcy, Enpep, Cox5a, Papss2, Cth, C1s, Avpr1a, Rarres2, Pnp, LOC685548,
Lcat, Nomo1, Srd5a1, Apoc1, Popdc2, Ifngr1, Npc2, Mgat3, Sumo3, Pon1, Pxmp2, Abcc6, Pts, Smim8, Rida, Cpq, LOC120102456, Dnase1l3, Cisd1, Lypla1, Ybx1, Ei24, Psmb4, Sult2a1, Gjb1,
Cyp2c11, Xpo7, Depp1, Dmgdh, Vkorc1, Acly, Cpb2, C9, Pemt, Fbxo9, Fcgrt, Cd74, As3mt, Isca2, Samm50, Urod, Cyp1a2, Rnase4, Etfb, Hao2, Nop10, Hsd17b6, Itih3, Rps8, Pkdcc,
Cfi, Plg, HSD3B, Serpina11, Pah, Cops2, Atp5mc3, Hypk, Fetub, Napa, H1f0, Cdipt, Cdh17, Mgat4b, Nrep, Prodh1, Pacc1, Sdc2, Inpp5d, Slc10a1, Ppdpf, Cyp2f4, Tgoln2, Slc38a3, Psmd4,
Nsun2, Arhgef19, Snw1, C3, C1qa, Sparc, RT1-Da, Ctsh, Cxcl12, Notch2, Igfbp3, Slc39a8, G6pc1, Swi5, Skap2, Aif1, Kctd6, Ndufv2, Eif5, Ebp

Gene list: Cyproterone Acetate-2500 mg/kg in CMC-Rat-Liver-3d
